TFAP2C SIRNA HUMAN GSE15481 CREEDSID GENE 2895
Homo sapiens, Enrichr library TF Perturbations Followed by Expression

Study: GSE15481
Set type: genes differentially expressed after knockdown, knockout, mutation or overexpression of the named gene
Resource: http://www.ncbi.nlm.nih.gov/geo/

Up-regulated or higher (307):
SAT1, PSMB8, SALL2, MAP3K8, WIF1, SPRR3, SGK1, ADGRF4, HLA-DRB3, PLOD2, HMCN1, DEFB4A, DSPP, HLA-G, KCNG2, GDI1, S100A9, CCL20, KRT6B, SPAG4, FOS, CKB, GTPBP2, ENO2, FBP1,
PNRC1, RASGRP1, GJB2, TET2, TEX19, MLYCD, GBP3, UGT1A4, PGM1, STYK1, SULF1, EEF1A2, HCG4, OGFR, TMEM45A, ODC1, RAB24, C2CD4A, EHF, ZNF680, PRSS2, FHL1, ADM, EPHX1, ADAM2,
CXCL1, THEMIS2, ARRDC3, NLRC5, KLHDC7B, TAGLN2, GASK1B, NOL3, CRABP2, ZBED10P, FOSL2, PGR, PHTF1, PTGR2, GCLM, MED11, SERPINA3, GK, PFKFB3, TM9SF4, CPE, BPIFA1, ID4, LAMB3, RHCG,
PMAIP1, HLA-C, GIMAP2, CMKLR2, H2BC5, ZNF267, GRB14, LRP12, PAPSS2, SLC31A2, RIN2, PAM, EMC6, IL17C, TFPI, STEAP1, PLIN2, FKBP11, ZDHHC16, CASP7, ORM1, RBL2, H2BC4, PEX11A, UGT1A10,
ANKRD36B, RABAC1, ANGPTL4, VNN3P, TMEM9, LCN2, DDIT4, RIT1, ID2B, HCP5, GEM, ZBP1, TRIB2, PMS2P9, MXI1, TMTC2, TNFAIP6, IGSF1, IKBKE, KYNU, BEX2, HLA-DRB5, AHSA1, TNFAIP3, PIM1,
UPK3B, PDZK1IP1, UGT1A6, BPIFB1, ITGB8, EGF, HLA-E, PLD1, KRTCAP3, LRRC61, MORN2, ZNF117, CCDC144BP, H2AC19, CTSD, CCL2, KLRC1, RUBCNL, NAMPT, GALNT4, TAGLN, HMOX1, TUFT1, BDKRB2, HLA-DRB1,
DENND5A, GOLGA2, SMYD3, GLRA3, MARCKS, NOD2, MAFB, HILPDA, WIPI1, POR, C1S, SAA4, G3BP2, IFI44, H2BC21, GBA1LP, GJA1, GDPD1, CYP1A1, ZNF616, ID1, IFNGR1, BAIAP2L1, HLA-DRA, CEBPB,
SLC12A8, ALDH3A1, RAD23A, TMEM37, ASCL1, OSMR, FAM114A1, HLA-J, TMEM117, BID, TNFRSF21, KRT6A, CALCR, BPGM, GANAB, TFF3, MALL, CCDC196, ME1, JUN, SGMS1, ELMO3, TLE5, SELENOM, VOPP1,
CXCL10, RAG2, CDH26, CLIP4, FCRLB, RDH14, HSH2D, RHOBTB1, SLPI, GFPT2, TMPRSS11E, ASH1L-AS1, PLIN3, UBE2E2, HLA-B, PAXIP1-DT, GK3, DNER, BTN3A3, C3, SCCPDH, ERO1A, WSB1, RNF183, OPN3,
ORM2, BTN3A2, AKR1D1, CDR1, CXCL8, SDR16C5, PRDX4, TNFRSF11B, CRYZ, EGLN3, STX12, RAB9A, TYRP1, LYN, PLAT, ARMCX2, SLFN5, IGFBP3, ZNF702P, ZNF808, CFAP36, GYS1, ZNF512B, BMPER, TPM3P9,
ZC3H12A, PIR, SYT1, TUBA4A, RARRES2, HMGN2P46, PRTFDC1, IL6, ZP3, WFDC21P, CYP1B1, TRIM37, BIRC3, ARL14, LACTB, TNFSF10, DUSP2, CGN, CAB39L, IGFBP5, SAA2, C1R, ZNF682, EXOC2, CHIAP2,
ST8SIA4, GUCY1B1, GSTZ1, MED24, PALM3, PDK4, CFB, P4HB, CD55, PIAS3, HLA-F, THBD, PTGR1, FOXD1, PI3, NFIL3, ST3GAL5, FGF13, CHI3L2, DHX57, ZNF652, ASZ1, S100A8, PTGS2, CCL3,
SERPINA1, TUBB2A, ATXN7L3B, INHBA, ITGA5, MX2, NME4

Down-regulated or lower (266):
ABCC2, ABCG2, ACSL1, ADIRF, AFAP1, AGR3, AKAP9, AKR1B10, ALDH1A3, ANLN, ANXA3, APOBEC3B, APOD, ARHGAP11A, ASPM, ASS1, B3GALNT1, BAMBI, BCAR3, BCAS3, BCO1, BRI3BP, BRIX1, BUB3, CA2,
CALML5, CAMK2N1, CBR3, CCDC83, CCNA2, CCNB1, CCND1, CCNG1, CD109, CD24, CDC14C, CDC20, CDC42EP5, CDK1, CDKN3, CEACAM6, CEBPA, CELSR2, CENPA, CENPE, CENPF, CENPQ, CENPU, CENPW, CEP55,
CILK1, CKAP2L, CKLF, CKS1B, CKS2, CLCA2, CLCA3P, CLIC3, CRCT1, CRPPA-AS1, CRYBG1, CXCL12, CXCR4, DBF4, DCXR, DDIAS, DEGS1, DEPDC1B, DHRS2, DHRS3, DIO1, DKK1, DLEU2, DLGAP5, DLX1,
DNA2, DOK7, DPYSL2, EFHD1, EGR3, ELAPOR1, ELOVL7, EPS8, ERI1, FABP5, FAR1, FLNA, FLNB, FREM2, FRMD6, FXYD3, GALNT6, GAN, GDPD3, GEN1, GMNN, GNPNAT1, GSTM3, GSTM4, H19,
H2AZ2, HAUS1, HEY2, HMGN5, HNRNPF, HPGD, HS6ST2, HSD17B11, HSPA2, HSPA4L, IDI1, IER5L, IFNL2, IFNL3, INHBB, ITPRID2, KCNN4, KIF11, KIF14, KIF15, KIF18A, KIF18B, KIF20A, KIF20B, KIF22,
KIF23, KIF4A, KLK6, KMT5A, KNSTRN, KRT18, KRT23, KRT8, KRT81, KRTDAP, LASP1, LCLAT1, LINC00592, LINGO1, LIPG, LMNB1, LNCAROD, LRRN1, LXN, LY6E, MAD2L1, MCF2L2, MEST, MGLL, MIX23,
MRPL13, MRPL34, MRPS35, MSMB, MT1H, MT1HL1, MT2A, MYB, NCAPG, NEK2, NELFE, NET1, NEURL1B, NMD3, NOB1, NUDT1, NUF2, OIP5, P2RY2, PBK, PBX1, PCP4, PDZK1, PKIB, PLAAT3,
PLAAT4, PLEKHF2, PLS1, POLE2, PPIL3, PPT1, PRC1, PREX1, PSRC1, PTBP2, PTTG1, RAB27B, RAB30, RACGAP1, RAD51AP1, RAD54B, RDX, RFC4, RFC5, RFPL1S, RHPN2, RPA3, RRM2B, RUMY4, S100A14,
S100A16, S100A2, S100A7, S1PR3, SACK1D, SCD, SDHAF3, SERTAD4, SGK3, SGO2, SH3BGRL, SHC4, SHISA2, SKA3, SLC16A2, SLC16A4, SLC1A1, SLC22A5, SLC35A1, SLC38A1, SLC7A5, SMC2, SMIM14, SMPDL3A, SNRPD2,
SOCS5, SPC25, SPDEF, SPIN4, ST6GALNAC2, STMN3, SYDE2, SYNPO2, SYTL5, TBCCD1, TCHH, TENT5C, TFAP2C, TGFBI, TMEM109, TMEM232, TMPO, TOB1, TPX2, TRIAP1, TRIM58, TRIP13, TTK, TUBA1A, UBE2C,
UBE2QL1, UBE2T, UGDH, VAV3, VRK1, WEE1, ZBTB2, ZFP36L2, ZMAT3, ZNF185, ZNF296, ZNF367, ZNF703, ZNF706, ZNF750, ZNF850
